Organism: Homo sapiens
Source: Enrichr library LINCS L1000 Chem Pert
Set type: genes differentially expressed after treatment with a drug or compound
Resource: https://clue.io/

Up-regulated or higher (18):
- ACTB (actin beta)
- ANGPT2 (angiopoietin 2)
- APBB2 (amyloid beta precursor protein binding family B member 2)
- ARID4B (AT-rich interaction domain 4B)
- ASB4 (ankyrin repeat and SOCS box containing 4)
- CPS1 (carbamoyl-phosphate synthase 1)
- DOCK9 (dedicator of cytokinesis 9)
- GPRASP3 (G protein-coupled receptor associated sorting protein family member 3)
- GYPA (glycophorin A (MNS blood group))
- IL16 (interleukin 16)
- KAT7 (lysine acetyltransferase 7)
- KCNS3 (potassium voltage-gated channel modifier subfamily S member 3)
- KHDRBS3 (KH RNA binding domain containing, signal transduction associated 3)
- PRY (PTPN13 like Y-linked)
- SERPINA6 (serpin family A member 6)
- SMARCA4 (SWI/SNF related BAF chromatin remodeling complex subunit ATPase 4)
- TM9SF3 (transmembrane 9 superfamily member 3)
- WASHC3 (WASH complex subunit 3)

Down-regulated or lower (23):
APOC4, BLMH, CDC42, CYP2A7P1, DHRS2, DPYD, FAM120A, HHEX, ID2, ITGB2, NQO2, PGRMC1, PLSCR2, PPP1R14B, PTK2B, RIMS2, RNASEH2A, SEC61A2, SLC27A3, SLC29A1, SLC38A6, ZNF862, ZNF91

Gene set: CPC009 VCAP 6H-azithromycin-10.0
